Organism: Homo sapiens
Source: Enrichr library LINCS L1000 Chem Pert
Set type: genes differentially expressed after treatment with a drug or compound
Resource: https://clue.io/

Up-regulated or higher (55):
ABCC3, ALDOB, AMT, AMZ2, ANKRD12, APOB, APOE, ATAD2, ATXN10, B9D2, BLCAP, BMP3, BNC1, BNC2, C12orf43, CANT1, CAPRIN1, CASKIN2, CD81, CDHR1, CEBPD, CEP97, CGGBP1, CLN3, COPS8,
CRB1, CXXC1, DAXX, DDX18, DDX23, DNAJC4, EP300, ERGIC3, ERLIN1, GARRE1, HCG4B, IQGAP1, KDR, LYRM1, MYLK, NEDD4L, NRF1, OXCT1, PSME2, PTK2B, RETREG2, RITA1, SMC1A, SMG7-AS1, ST18,
SYNGR3, TMEM258, TMEM97, USP14, WDR26

Down-regulated or lower (40):
- DECR2 (2,4-dienoyl-CoA reductase 2)
- CAPN9 (calpain 9)
- COPB2 (coat protein complex I subunit beta 2)
- MAPKAPK2 (MAPK activated protein kinase 2)
- ERBB2 (erb-b2 receptor tyrosine kinase 2)
- MBNL1 (muscleblind like splicing regulator 1)
- FERMT2 (FERM domain containing kindlin 2)
- INTS3 (integrator complex subunit 3)
- CDC40 (cell division cycle 40)
- ETF1 (eukaryotic translation termination factor 1)
- INF2 (inverted formin 2)
- ALDH3B1 (aldehyde dehydrogenase 3 family member B1)
- CPSF7 (cleavage and polyadenylation specific factor 7)
- ING1 (inhibitor of growth family member 1)
- RECK (reversion inducing cysteine rich protein with kazal motifs)
- CLTB (clathrin light chain B)
- GINS3 (GINS complex subunit 3)
- NPR1 (natriuretic peptide receptor 1)
- ZNF10 (zinc finger protein 10)
- DTX2 (deltex E3 ubiquitin ligase 2)
- ITCH (itchy E3 ubiquitin protein ligase)
- CNOT4 (CCR4-NOT transcription complex subunit 4)
- CEP85 (centrosomal protein 85)
- PCLAF (PCNA clamp associated factor)
- APOOL (apolipoprotein O like)
- YRDC (yrdC N6-threonylcarbamoyltransferase domain containing)
- SPTAN1 (spectrin alpha, non-erythrocytic 1)
- FTSJ1 (FtsJ RNA 2'-O-methyltransferase 1)
- NALF2 (NALCN channel auxiliary factor 2)
- INPP5B (inositol polyphosphate-5-phosphatase B)
- ADCK2 (aarF domain containing kinase 2)
- KRT31 (keratin 31)
- CALHM2 (calcium homeostasis modulator family member 2)
- ACAT2 (acetyl-CoA acetyltransferase 2)
- ITPR1 (inositol 1,4,5-trisphosphate receptor type 1)
- AFF3 (ALF transcription elongation factor 3)
- CCDC30 (coiled-coil domain containing 30)
- LRIT1 (leucine rich repeat, Ig-like and transmembrane domains 1)
- TMEM106C (transmembrane protein 106C)
- NUS1P3 (NUS1 pseudogene 3)

Gene set: CPC007 VCAP 24H-BRD-K88198340-10.0
